# FOXRED1

Organism: Homo sapiens
Source: CM4AI KOLF21J CRISPRi Gene Perturbation Atlas, Harmonizome

Up-regulated genes (241):
TMEM40, ARHGAP20, FETUB, PROZ, C20orf204, RASAL3, GBA3, LRRC31, TMEM132D, ENTPD5, CCDC121, ABCG8, PTH, KIAA1755, CLCF1, HRH1, NPIPB9, SHISAL2B, LIF, IFITM1, SGK3, NR0B1, SCG2, FAM240C, GBP6,
LRRIQ1, RBP4, REEP1, SYTL5, NWD1, TNFRSF6B, DNAJB13, SAMD7, GLYAT, IRGM, LRP12, RHOXF2, DSC1, ARCN1, LUZP4, PDP2, PNOC, BUD13, ADCY4, CCER2, NLRP6, EXOC2, S100G, EPCIP, PNPLA7,
DUT, MAN1A1, COL20A1, TPBGL, STRBP, TMEM86A, MST1R, THEM5, MYCL, BTBD19, HLA-DQA1, ALX1, ERMN, PLCZ1, MKX, OR4M2, ACKR2, C5orf47, INPP5J, CATSPER4, STEAP4, THEMIS, CITED1, BBOF1, APOBEC4,
KANSL1L, ZCCHC4, CD226, ERF, MUC17, MISP, ABCA9, IRF8, SETD1B, TOMM20L, LEP, TMEM88, CROCC, CLDN9, OR10A2, BLNK, GPR22, GABRA6, PSME2, ADAP2, ZCCHC12, KLLN, PTGFR, PTPRQ, PNMA5,
SLC52A1, MARF1, GDF9, OR2A12, ZSCAN22, RCN1, IL2RA, CARD16, MR1, LMO3, CACNA2D1, MAGEA2, ZBTB42, PHYHIP, ZNF396, GLB1L2, DYDC1, FBXO47, VCX3B, SLC9A2, CLMP, DCT, LONP1, TMPRSS13, EFCAB5,
OR14A16, C1orf146, DYRK3, NIM1K, FAM9B, CEMIP, C5orf46, FAM90A1, MOGAT1, TNK2, RAPGEF2, LRG1, SPTBN5, TTC29, WDR93, PTGS2, MYNN, SST, FZD6, LYL1, KCNK2, DYNAP, SUN3, HADHB, PDSS2,
TPSG1, TTLL10, NOP14, FGF10, BICRA, ALDH3A1, SH3RF2, SLC29A4, KLHL10, SMLR1, CLPTM1, SH2D6, KCNA5, TBX22, MEIS1, EMC4, SMPD3, TMEM200C, BTG4, HBA2, FAM187B, SLC5A11, VSIG10L2, FNDC8, DMBX1,
P2RY13, SYT5, SLITRK1, ZNF99, SCTR, PCDHA7, ARAP1, EPHA3, PLIN4, ZNF397, WIPF1, CCDC83, CORO6, LMOD2, FAM228A, SMKR1, TMPRSS3, ROPN1B, DARS2, PCDHGB1, BLMH, WNT9B, PRR29, PON1, COL6A5,
RIN2, GPRC5A, KIAA1217, SLX4IP, ACP4, PVR, B4GALNT4, STAT4, FBP1, KLHL35, KMO, FCER1G, ARMH2, ATG4A, HIRA, GPR137B, SVOP, TLCD2, PIK3C2G, ENDOU, ISM2, TNFRSF25, PAX5, CNR2, SERPINB2,
GPR20, ZNF565, PPP3CA, OR10G3, PGAM4, ACTL10, TBC1D3L, FOXP2, TSPAN32, CLEC6A, MC1R, RGCC, HES4, G6PC1, TNFRSF19, PCDHGA11
